Organism: Homo sapiens
Source: Harmonizome dataset LINCS L1000 CMAP Signatures of Differentially Expressed Genes for Small Molecules
Set type: small molecule perturbation
Association: gene-small molecule associations by differential expression of gene following small molecule perturbation
Measurement: gene expression by L1000 assay

Increased expression (32):
- ABCC3 (ATP binding cassette subfamily C member 3)
- ACE2 (angiotensin converting enzyme 2)
- ACKR3 (atypical chemokine receptor 3)
- AUTS2 (activator of transcription and developmental regulator AUTS2)
- CAMKK2 (calcium/calmodulin dependent protein kinase kinase 2)
- CFB (complement factor B)
- CXCL2 (C-X-C motif chemokine ligand 2)
- DAPK1 (death associated protein kinase 1)
- HMOX1 (heme oxygenase 1)
- ID1 (inhibitor of DNA binding 1)
- IGFBP2 (insulin like growth factor binding protein 2)
- IGFBP6 (insulin like growth factor binding protein 6)
- IL13RA2 (interleukin 13 receptor subunit alpha 2)
- KRCC1 (lysine rich coiled-coil 1)
- LTF (lactotransferrin)
- MALL (mal, T cell differentiation protein like)
- MAN2B1 (mannosidase alpha class 2B member 1)
- MAP7 (microtubule associated protein 7)
- MXRA5 (matrix remodeling associated 5)
- NFKBIA (NFKB inhibitor alpha)
- NRIP1 (nuclear receptor interacting protein 1)
- PTGS2 (prostaglandin-endoperoxide synthase 2)
- RNASE4 (ribonuclease A family member 4)
- SLC4A4 (solute carrier family 4 member 4)
- SLC7A11 (solute carrier family 7 member 11)
- SLC7A7 (solute carrier family 7 member 7)
- SULF1 (sulfatase 1)
- TIMP3 (TIMP metallopeptidase inhibitor 3)
- TSPAN1 (tetraspanin 1)
- TXNRD1 (thioredoxin reductase 1)
- UGT2B17 (UDP glucuronosyltransferase family 2 member B17)
- VCAM1 (vascular cell adhesion molecule 1)

Decreased expression (31):
1060P11.3 APOD ARG2 ATP6V1D CCN1 CCND2 CD36 CEMIP2 CFD CNN3 CYP4B1 DHRS2 DPT EMP3 FGFR2 GNG11 GSTM3 HS2ST1 KRT14 LDHB LDLR MAGEA1 MARCKSL1 MCAM MOK
MT1X PEG10 PRNP S100A6 TFAP2B TIPARP

Gene set: BRD-K37206356_-666_A375_6.0_h_10.0_um
